Organism: Homo sapiens
Source: Enrichr library LINCS L1000 Chem Pert
Set type: genes differentially expressed after treatment with a drug or compound
Resource: https://clue.io/

Up-regulated or higher (29):
- ITGB3 (integrin subunit beta 3)
- NRP1 (neuropilin 1)
- CDKN2D (cyclin dependent kinase inhibitor 2D)
- KPNB1 (karyopherin subunit beta 1)
- ACSF2 (acyl-CoA synthetase family member 2)
- CUL9 (cullin 9)
- SFRP1 (secreted frizzled related protein 1)
- ARHGEF18 (Rho/Rac guanine nucleotide exchange factor 18)
- FERMT2 (FERM domain containing kindlin 2)
- ABCE1 (ATP binding cassette subfamily E member 1)
- ADA (adenosine deaminase)
- TBC1D1 (TBC1 domain family member 1)
- PRR14 (proline rich 14)
- IER3IP1 (immediate early response 3 interacting protein 1)
- ITGB5 (integrin subunit beta 5)
- IQGAP1 (IQ motif containing GTPase activating protein 1)
- GAL (galanin and GMAP prepropeptide)
- AKT1 (AKT serine/threonine kinase 1)
- DTNA (dystrobrevin alpha)
- HAVCR1 (hepatitis A virus cellular receptor 1)
- NR4A3 (nuclear receptor subfamily 4 group A member 3)
- COPZ1 (coat protein complex I subunit zeta 1)
- WSB1 (WD repeat and SOCS box containing 1)
- ZNF365 (zinc finger protein 365)
- PPIA (peptidylprolyl isomerase A)
- AKAP13 (A-kinase anchoring protein 13)
- DNMT1 (DNA methyltransferase 1)
- PPFIBP2 (PPFIB scaffold protein 2)
- APEH (acylaminoacyl-peptide hydrolase)

Down-regulated or lower (22):
- ADGRB3 (adhesion G protein-coupled receptor B3)
- AQP4 (aquaporin 4)
- ARTN (artemin)
- BHMT2 (betaine--homocysteine S-methyltransferase 2)
- C6orf62 (chromosome 6 open reading frame 62)
- CAPN6 (calpain 6)
- CCDC33 (coiled-coil domain containing 33)
- CCL5 (C-C motif chemokine ligand 5)
- CEP135 (centrosomal protein 135)
- CHMP6 (charged multivesicular body protein 6)
- CIAO3 (cytosolic iron-sulfur assembly component 3)
- DAXX (death domain associated protein)
- FGFR2 (fibroblast growth factor receptor 2)
- GABRP (gamma-aminobutyric acid type A receptor subunit pi)
- HGF (hepatocyte growth factor)
- LAGE3 (L antigen family member 3)
- LYRM1 (LYR motif containing 1)
- PIK3R3 (phosphoinositide-3-kinase regulatory subunit 3)
- PIP4K2B (phosphatidylinositol-5-phosphate 4-kinase type 2 beta)
- TGFBR2 (transforming growth factor beta receptor 2)
- ZSCAN16 (zinc finger and SCAN domain containing 16)
- ZYX (zyxin)

Gene set: CPC006 VCAP 24H-nsc 23766-160.0
